3d CCL4
Rattus norvegicus, Enrichr library TG GATES 2020

Set type: genes differentially expressed in rat or human cells and tissues after a compound
Resource: https://toxico.nibiohn.go.jp/english/

Genes (359):
Cd86, Akr1c1, Igtp, Ccng1, Otulinl, Egr2, Hpcal1, Mro, RT1-S3, Procr, Cbll1, Acot2, Isyna1, Wfdc21, Me1, Ces1d, Frmd6, Fermt3, Ubn1, Nupr1, Tgfb1, Stat1, Atp8a1, Rassf4, Cavin3,
Tap1, Pld4, Fmo1, LILRB4A, Tmed3, Ddc, Ifi44l, Acadsb, Pla2g12a, Gde1, Flna, Fcer1g, Nxt1, Fam204a, Ccl4, Afp, Usp18, Tuba4a, Ppp1r18, Sh3bgrl3, Gbp2, Tmem120a, Lgals3, Hirip3, Acy3,
Serpinb9, Ces1c, Lyz2, Jak2, Cxcl16, Flii, Tifa, Srgn, Bspry, Rhbdf2, Il13ra2, B4galt1, Cybb, Gls, Cyp3a9, Slbp, LOC102549726, Mcm3, Nrros, Cd53, AMD2, Gngt2, Hck, Mx1, Ptpro,
Akr1c12, Irf7, Dram1, Evl, Stac3, Myo5a, Fxyd2, Por, Phgdh, Herc6, Fcnb, Nsd3, Ptprf, Ms4a6a, RT1-Da, Aqp11, Il10ra, Rab30, Isg15, Arpc1b, Rab32, Pdp2, Dock10, Plek, Mcm4,
Rgs2, Ldhb, Mcub, Casp1, Fkbp11, Cd74, Ptafr, Anxa3, Xcl1, Cd38, Cotl1, Aadac, Hectd1, LOC102547700, Islr, Rnf213, Oasl2, Rexo2, Dnajc12, Slc15a3, Ube2l6, Jund, Irak1, Apbb1ip, Pabpc1l2a,
Ppp1r9b, Cited2, Acox2, Gask1b, Serpinb1a, Epsti1, Rhob, Rps6ka3, Tmem131, Hopx, Klhl2, Il23a, RT1-Db1, Edem2, Neurl3, Slfn3, Dact2, Ccnc, Vldlr, Sik2, Ctsz, Cxcl13, Aldoa, Vasp, Gpr146,
C18h18orf54, Anxa7, Hid1, Aldh1a7, Ccdc167, Arhgap9, Pycard, Rbbp8, Igsf6, Fyb1, Zfand2a, Clec4a3, Ppp2r1b, Ccl3, IFI211, Myo1f, LOC100911030, Ripk2, MCHM2, Smo, Fbxo46, Slc3a2, Chsy1, Ddx60, Popdc2,
Slc8a1, Ccl26, Cxcl10, Tpm4, Mgst3, Capg, Pmp22, Ifi44, Rsad2, Pla2g2d, Aen, Cd48, Mmp2, Myof, Parp6, Plscr2, Eif1ad, Lypd8l1, Rac2, Tsc22d1, Cgn, Cln6, Dhx58, Eaf2, Btg3,
Msn, Tstd1, Pabpc4, Psmb8, Gmfg, Fxyd5, Clec7a, Vopp1, Lcp1, Cxcl9, Bfar, BCL2A1A, Plscr1, Cd44, Acyp2, Ripk3, LOC100910973, Il2rg, Akr1c3, Cmpk2, Cxcl1, Aif1, Ltbp1, Napsa, Zfas1,
Mmp12, Igf2bp3, Cystm1, Guk1, LOC100366216, Itgb2, Ly86, Fcgr3a, Csf1r, Lbp, Manba, Mvp, TRIM30E-PS1, Riok3, Cd83, Unc93b1, Ly6e, Slc9d1, Psmb9, Vegfb, Klf4, Bmp2k, Gpnmb, Csrp2, Coxfa4l3,
Map2k1, Stk10, H6pd, Pld3, Metrnl, Slc6a9, Ifi27l2a, Cpt1a, Ctf1, Fgl2, Gucy1b2, Cmtm7, Ddit3, Lgsn, Fabp5, NAT8F6, Mlec, Ifit3, Mcm5, Chpf, Atrnl1, Coro1a, Timp1, Casp4, Oas1a,
Cxcr4, Fbxw17, Myo1c, Rprm, Slc4a4, Nfam1, Cyba, Lpl, Laptm5, Lpxn, Reep5, Cd300a, Lcp2, LOC102550606, Crip1, Lgals9, Basp1, Tmem35b, Ptgs1, Sec11c, Serf1, Jak3, Cd200r1l, Il33, Ezr,
Exo5, Crym, Iqgap1, Cyrib, Pla2g4a, Prkch, Dhfr, Snx10, Prodh1, Slco1a6, Tlr1, Sez6, Atf3, Cd5l, Arhgap30, Dscc1, Itgal, Inmt, S100a4, Ago2, Slc26a8, Lox, L3hypdh, Tyrobp, Igfbp3,
Pik3c2g, Nceh1, Pcsk6, Aplp1, Lypd1, Fabp4, Filip1l, Evi2b, Caprin1, Lyplal1, Pvr, Abcg1, Mcm6, TRBV29, Mx2, Tifab, PRSS43, Sting1, Tm6sf1, Asns, Slc13a4, Vbp1, Trib3, Slc25a45, Glipr1,
Acot4, Tafa1, Gstm7, Lsp1, Rgs10, Tagln2, Ap1s2, Smchd1, Ptprc
